# Dermatomyositis C0011633 human GSE1551 sample 130

Organism: Homo sapiens
Source: Enrichr library Disease Perturbations from GEO
Set type: genes differentially expressed in disease samples or models against controls
Resource: http://www.ncbi.nlm.nih.gov/geo/

Up-regulated or higher (368):
SNHG14, SOD1, IFI44L, CD74, SYNGR2, COX8A, ATP6V1E1, PKM, THBS4, VCL, LGALS3BP, ATP1B1, UBE2L6, HOMER1, MXRA5, JTB, TSPAN8, IGLV1-44, PPP1R3C, COL1A2, LAP3, RSAD2, HBB, WDR83OS, RAC1,
HSPA8, HSP90AA1, PFN1, PSMD1, SH3GLB1, MT2A, UGP2, RPL3L, SARS1, CDC37L1, BEX3, PSMB5, MSL1, UQCR10, PSMC5, ALDH9A1, DDIT4, C1S, HSPB7, SLC38A2, EEF1A1P9, AIMP2, ATP2A1, CXCL14, AKR1B1,
TIMP1, DES, DYNLT1, HBA1, EIF4A2, ZNF106, GBE1, RPL24, BUD23, OAS1, GMPR, ACTB, AKR1C2, PSMD8, S100A4, S100A1, C4A, ITGA7, NDUFS5, MAPK6, CYB5R3, POMP, CD59, PPP2CA, CRYAB,
HSPB3, DUSP1, ABCA5, ISG15, CST3, HK1, ACTG1, MFGE8, SPARCL1, CLEC2B, IFITM2, PSME2, RHOA, TXNIP, MAP7D1, RAD23A, SGK1, CCT4, STAT3, HSPB1, RPS17, HLA-B, DYNLL1, BIN1, POLR2J,
TUBA1A, COL3A1, LAPTM4A, LOC100505584, FSTL1, FABP7, MYH8, ARID5B, IRF9, TMBIM6, EIF4H, S100A6, RPS4Y1, IFIT3, C1R, IFI27, ANKRD2, ADRM1, RTRAF, TUBB6, TLE5, PGK1, COL1A1, RPL23A, DHCR24,
SLPI, HSPB6, NNMT, GTF3A, FEZ2, MX1, FOXO3, ODC1, IFITM1, PRDX6, EGLN1, MORF4L2, MSRB1, HNRNPAB, MT1X, MYH3, NSA2, TMSB10, HINT1, RPS19, UBC, TMEM70, CAPNS1, SPARC, TRMT5,
NUCLEOLIN, HMGB1, CCDC92, LUM, POLR2E, PPIA, HBG2, IL32, TMEM147, PSMD6, MLLT11, TRIP12, CIAO2B, IFI44, RPL19, SPATS2L, MGP, UBA1, HLA-A, HSPA5, MYO18A, HRC, RNH1, MYF6, CCN1,
RPS27L, HLA-DRB1, C3, TUBB4B, CHRNA1, YWHAB, HLA-F, CEBPD, RNF187, RPS15, IARS1, MTHFD2, TUBA1C, A2M, MX2, PDLIM3, HLA-DRB5, ARPC5L, OAS3, FABP4, PTOV1, HSP90AB1, GLRX, BNIP3, USP13,
CTDNEP1, MTCH1, TMSB4X, MKNK2, NBPF10, ATP1A2, RPS26, CHMP1B, ARL8B, PDK4, FXR1, PINK1, PSAP, IGFBP4, DEPTOR, ATF3, JAK1, ZBED5, UTP11, SLIRP, ACTC1, SELENOW, HLA-E, PHC2, PSMA6,
MT1F, MYOZ2, DYNC1H1, GPX4, MYOT, UCP2, S100A10, P4HB, RXRA, RRAD, CALM1, CCL14, CASQ2, STRAP, FKBP5, HADHB, PTGDS, OAZ1, COL6A3, SDCBP, DYNLRB1, NME1-NME2, RNF115, TNNT3, GABARAP,
U2AF1, CXCL10, HLA-J, HERC6, IFITM3, HLA-G, MPC2, DNAJB4, CAST, CALM2, PLPP1, GPX3, RAN, SAR1B, SERPINF1, ARL5A, BAG3, LRRC47, TCAP, TRIM22, FLII, NES, UQCRQ, PSMA3, REEP5,
NACA, PPA1, EEF1A2, NARS1, TIMM8B, ARF1, HSPB8, CD63, APOBEC2, RPL3, IGHG2, PEA15, TPM2, HMGN1, GARS1, PRDX1, HACD1, LY6E, MT1HL1, PARP12, CD81, FTL, TUBA1B, GLUL, B2M,
PFN2, ATP1A1, SNURF, MYD88, HSPH1, CDK2AP1, UCP3, GAPDH, APOD, CCT3, IMPA2, NPIPA1, HLA-C, LGALS1, NOP10, VIM, DNAJA1, TSPYL2, KANSL2, HNRNPA1P10, RPS3, FHL3, GHITM, IRF7, NFE2L1,
EIF4A1, MAP4, LAMC1, ANXA2, AK1, G0S2, MEST, GYG1, CFL1, PKD1P1, EEF1A1, OGDH, HMGN2, RBFOX1, GPD1, SNTA1, IFI6, ADAR, NBPF15, BLCAP, HSPA1A, PALMD, TMED10, IFIT1, PLSCR1,
HSPA2, RAB5IF, MT1H, STAT1, USP18, PALLD, VAPA, TUBB3, TUBB, DCN, TPPP3, CDKN1A, PSMD14, RHOB, STARD7, MT1E, CALCOCO1, BTG2

Down-regulated or lower (232):
PHTF2, RPL26, GHR, MYOZ1, NDUFS2, GAMT, RPL29, GPD1L, MYH6, PTGES3, SYNM, MYL2, COX7A2, GPI, LMCD1, SYNE2, HIGD2A, COX7C, COX4I1, TTN, MAOB, NR3C1, YBX1, COXFA4, BANF1,
COX7A1, FABP3, MYBPC2, TPT1, TRDN, RPS4X, ECH1, PFKM, NREP, TNNI2, PGAM2, MYOM2, SVIL, GSTM2, EEF1B2, COX7B, CSRP3, CACNG1, MRPL33, MTUS1, NEB, MDH1, NDUFB11, PCBP2, ACTN3,
RPS25, MYL1, ACTN2, PNRC1, MYL3, NDUFB3, TM6SF1, BHLHE41, OPHN1, RPLP0P6, MYOM1, UQCRB, PGM1, IGFBP5, RPL27, TPI1, RPSA, SLC25A12, MDH2, TNNT1, FTH1P5, TPM3, EIF1, PFDN5, OXA1L,
UQCRC2, RPL10A, MGST3, NDUFS7, SESN1, FAU, PPP1R1A, CACNA1S, NDUFS4, RPL27A, TNNC1, NQO2, ATP2A2, NNT, PTPRO, ALAS1, IDH2, OXCT1, RPS5, RPL22, HERC1, RPL9, PPP1R3A, PHYH, RPL37,
NPY6RP, MPC1, RPL37A, ATP5F1B, KLHL41, UBA52, BZW2, MEF2C, COX6B1, MYBPC1, EIF3L, ALDH2, RPS15A, MYH7, PDP1, QARS, CDKN1B, SMPX, RPS16, RPL18AP3, PLN, RPL13, LPL, RPS27A, MYH1,
MRPL15, PYGM, PABPC4, RPL21, ATF4, EEF2, TACC2, RPS29, UBE2E3, NDUFS3, MYH2, RYR1, FLNC, RPL30, ACTA1, ZFAND5, MYL6B, EEF1G, MORF4, RGS5, CKMT2, COL15A1, ENO3, COX6C, SLC25A3,
CHCHD3, ACAT1, RPL34, COX6A2, AMPD1, IDH3B, ADI1, FYCO1, XIST, RPL35, CKM, UQCR11, NDUFA8, NDUFA1, ACADM, FBP2, RPL13AP6, RPL23, GATM, PRKCQ, METTL9, YBX3, UQCRC1, OPTN, RHOBTB1,
TFRC, ATP5MJ, RPL36A, RPS20, MN1, RPS11, TMA7, FHL1, NDUFV1, TOB1, CASQ1, RPS12, RPL4, NDUFV2, TSPYL1, ZNF423, PCBP1, DCAF6, CYB5R1, CAPN3, MB, PKIA, HOXC10, RPS21, ALDOA,
DLD, TPM1, GSTM1, VDAC3, NDUFB1, RPL10, MYL11, NRAP, MYOZ3, CA3, ATP5PB, RPS13, PARK7, SYPL1, RPLP1, COX5B, CAPZA2, TNNC2, UQCRH, LDHA, RPL13A, CYC1, SDHAP1, PTP4A3, TNNI1,
CD36, VDAC1, CCNI, FTH1, RPS23, NDUFC1, FXYD1

Study: GSE1551
